Organism: Homo sapiens
Source: Enrichr library LINCS L1000 Chem Pert
Set type: genes differentially expressed after treatment with a drug or compound
Resource: https://clue.io/

Up-regulated or higher (72):
ACD, ANGPT2, ARHGAP12, ATP1B1, AURKA, BZW1, CCND2, CEP164, CTBP2, CTNNAL1, CTTN, CXCR4, DICER1, DNMT1, DTL, EXOSC4, FOXC2, FSD1, FZR1, GFUS, GMFB, H2BC8, HINT1, HSPG2, IGHMBP2,
IL6ST, IPO9, ITGB1BP1, KCND3, KERA, LDAH, LSM14A, MARS1, MDN1, MPZL1, MTCL1, NPM1, NR4A2, NRXN3, PARD3, PIGH, PMEPA1, PPFIBP2, PPIA, PPP1R14B, PRDM2, PRPF4, PSD4, PSORS1C2, PTMA,
PTPN21, RGS9, RRP1B, RTN3, SFRP1, SIGLEC8, SLC19A4P, SLC25A13, SPICE1, SULT1E1, TAFAZZIN, TAPBPL, TAX1BP1, TBC1D1, TCP10L3, TM4SF1, TM9SF1, TMPRSS3, TRAM2, TXNRD1, ZXDB, ZXDC

Down-regulated or lower (48):
AK2 AKR1C1 AOAH APEH ARHGAP35 ASAP3 ATP2B4 ATP5MG ATXN7L1 BAHD1 CAPRIN2 CASP10 CCDC33 CCDC40 CCDC92 CD164 CD59 CD81 CDC14B CEBPE CENPM CLDN7 COMT CORO1A EIF2D
ENPP1 FH FUT9 FXYD6 GATA3 GOLGB1 GPAA1 GPX1 GRIN2C HCN2 HLA-DMA IGFBP2 IKBKE ILK LINC00574 LYRM1 MMP1 PDIA6 QTGAL RAB31 RNH1 SGF29 ZNF91

Gene set: CPC017 MCF7 6H-calpeptin-10.0
